Torkinib_NCI-H2030
Homo sapiens, Harmonizome dataset Tahoe Therapeutics Tahoe 100M Perturbation Atlas

Torkinib perturbation in NCI-H2030 cell line (Tahoe Therapeutics)

Set type: drug perturbation
Association: gene-drug perturbation associations by differential expression of gene following drug perturbation
Measurement: gene expression by RNA-seq

Increased expression (100):
FTH1, HSP90AB1, AKAP12, HSP90AA1, VIM, PLOD2, STC1, MT2A, PM20D1, TPM3, RPS12, FAM107B, SMOC1, POTEF, TPI1, GPRC5A, KIF5B, HNRNPA1, LDHA, BASP1, COXFA4L3, ERRFI1, RPS4Y1, PHLDB2, HSPA8,
FMNL2, BNIP3L, ENO1, RPL3, MACF1, APLP2, PPP1R15A, PCBP2, SERINC3, RPLP0, SPTBN1, HIVEP2, MYOF, TIMP1, ARHGAP26, ELL2, EEF1A1, ZSWIM6, LOC102724023, ASPH, LAMC2, SOD2, MSN, CYP24A1, DYNC1H1,
GBE1, NPM1, PTPRJ, FLNB, SPDYA, SFTPA2, MYH9, ANO6, EPAS1, SFPQ, B2M, AKAP13, SLC39A14, IDS, CALR, EZR, PYGL, TLN1, PPP3CA, UAP1, HSP90B1, NR4A2, RPL12, RPL37A, NFE2L1,
ARIH1, EIF4G2, LPP, SERINC1, CALM1, MCFD2, ATF4, WAC, AP2M1, ANXA1, NR4A3, ZC3H11A, ATP1A4, PRDX1, RPS3, RACK1, FOS, TMSB10, CTNNA1, FOSB, ADM, RPS17, S100A6, RPS18, DHRS7

Decreased expression (100):
- GAPDH (glyceraldehyde-3-phosphate dehydrogenase)
- IGF2 (insulin like growth factor 2)
- TXNRD1 (thioredoxin reductase 1)
- TM4SF1 (transmembrane 4 L six family member 1)
- GRAMD1B (GRAM domain containing 1B)
- TFPI2 (tissue factor pathway inhibitor 2)
- ROBO2 (roundabout guidance receptor 2)
- ACTG1 (actin gamma 1)
- RPS21 (ribosomal protein S21)
- EGR1 (early growth response 1)
- PTMA (prothymosin alpha)
- RPL35A (ribosomal protein L35a)
- RTN4 (reticulon 4)
- IER3 (immediate early response 3)
- WDR43 (WD repeat domain 43)
- HDAC9 (histone deacetylase 9)
- EIF1 (eukaryotic translation initiation factor 1)
- RPS29 (ribosomal protein S29)
- TPT1 (tumor protein, translationally-controlled 1)
- BICC1 (BicC family RNA binding protein 1)
- DENND4A (DENN domain containing 4A)
- CYP1B1 (cytochrome P450 family 1 subfamily B member 1)
- FUS (FUS DNA/RNA binding protein)
- RPS15 (ribosomal protein S15)
- SEMA3A (semaphorin 3A)
- SRGAP1 (SLIT-ROBO Rho GTPase activating protein 1)
- BABAM2 (BRISC and BRCA1 A complex member 2)
- RPS23 (ribosomal protein S23)
- MAP1LC3B (microtubule associated protein 1 light chain 3 beta)
- P4HB (prolyl 4-hydroxylase subunit beta)
- SLC38A2 (solute carrier family 38 member 2)
- MKLN1 (muskelin 1)
- PPIB (peptidylprolyl isomerase B)
- RPL34 (ribosomal protein L34)
- RBM39 (RNA binding motif protein 39)
- RPL8 (ribosomal protein L8)
- SRGN (serglycin)
- KHDC4 (KH domain containing 4, pre-mRNA splicing factor)
- FBXO11 (F-box protein 11)
- AP2B1 (adaptor related protein complex 2 subunit beta 1)
- CXCL8 (C-X-C motif chemokine ligand 8)
- MTHFD1L (methylenetetrahydrofolate dehydrogenase (NADP+ dependent) 1 like)
- RPS11 (ribosomal protein S11)
- IGFBP4 (insulin like growth factor binding protein 4)
- DEK (DEK proto-oncogene)
- GNAS (GNAS complex locus)
- RPS5 (ribosomal protein S5)
- ANKRD28 (ankyrin repeat domain 28)
- ZNF292 (zinc finger protein 292)
- BIRC3 (baculoviral IAP repeat containing 3)
- SLC7A11 (solute carrier family 7 member 11)
- RHOA (ras homolog family member A)
- RPS24 (ribosomal protein S24)
- RPS8 (ribosomal protein S8)
- NCOA7 (nuclear receptor coactivator 7)
- KCNQ5 (potassium voltage-gated channel subfamily Q member 5)
- OSMR (oncostatin M receptor)
- EFNA5 (ephrin A5)
- HIF1A (hypoxia inducible factor 1 subunit alpha)
- NOP58 (NOP58 ribonucleoprotein)
- USP3 (ubiquitin specific peptidase 3)
- SLC25A37 (solute carrier family 25 member 37)
- HMGA1 (high mobility group AT-hook 1)
- RFWD3 (ring finger and WD repeat domain 3)
- PDE8A (phosphodiesterase 8A)
- FKBP10 (FKBP prolyl isomerase 10)
- RERE (arginine-glutamic acid dipeptide repeats)
- KHDRBS1 (KH RNA binding domain containing, signal transduction associated 1)
- BIRC2 (baculoviral IAP repeat containing 2)
- WTAP (WT1 associated protein)
- ADGRG6 (adhesion G protein-coupled receptor G6)
- EIF3H (eukaryotic translation initiation factor 3 subunit H)
- ATP5F1B (ATP synthase F1 subunit beta)
- ERBIN (erbb2 interacting protein)
- YBX3 (Y-box binding protein 3)
- MKI67 (marker of proliferation Ki-67)
- AK1 (adenylate kinase 1)
- RPL4 (ribosomal protein L4)
- KLF6 (KLF transcription factor 6)
- MAP4K5 (mitogen-activated protein kinase kinase kinase kinase 5)
- COG5 (component of oligomeric golgi complex 5)
- DGKD (diacylglycerol kinase delta)
- RPL38 (ribosomal protein L38)
- TFPI (tissue factor pathway inhibitor)
- PKM (pyruvate kinase M1/2)
- PTK2 (protein tyrosine kinase 2)
- MYL12B (myosin light chain 12B)
- FTL (ferritin light chain)
- KMT2E (lysine methyltransferase 2E (inactive))
- RAD21 (RAD21 cohesin complex component)
- POLR2A (RNA polymerase II subunit A)
- FAM168A (family with sequence similarity 168 member A)
- SEMA3C (semaphorin 3C)
- WASF2 (WASP family member 2)
- CAPZA1 (capping actin protein of muscle Z-line subunit alpha 1)
- NAV3 (neuron navigator 3)
- CHN1 (chimerin 1)
- PSMD14 (proteasome 26S subunit, non-ATPase 14)
- SETD5 (SET domain containing 5)
- KPNB1 (karyopherin subunit beta 1)
